Gene set: MAPK13 knockdown 96h A549
Species: Homo sapiens
Database: Enrichr library L1000 Kinase and GPCR Perturbations
Set type: genes differentially expressed after knockdown, knockout, mutation or overexpression of the named gene
Resource: https://clue.io/

Up-regulated or higher (300):
AAK1, ABCB11, ABO, ACOT11, ACSM1, ADAM22, ADAMTS20, ADCY10, ADGRE3, ADRA1A, AGTR2, AGXT, AKAP5, AKIRIN2-AS1, ALPI, ALX3, ALX4, AMN, ANO10, APOE, ARHGEF12, ARHGEF15, ARHGEF38, ARMC9, ARSD,
ARVCF, ATF5, ATP2B3, AZGP1P1, B3GALT5, B4GALNT1, B4GALT7, BBS7, BBS9, BCL2, BFAR, BPY2, BRSK2, BSN, C5AR2, CAMK2A, CAPN11, CASS4, CCDC40, CCL25, CCNJL, CCR3, CDK5R2, CDX4, CEBPB,
CEND1, CEP104, CEP162, CEP290, CFAP410, CFAP74, CHRNB4, CIRSR, CLN8, CLTC, CMKLR1, CNTN5, CPNE6, CSHL1, CSN2, CTC1, CTIF, CXCR5, CYP2A7P1, CYP2D6, DCHS2, DCLK2, DDR1-DT, DIAPH2-AS1, DKFZP434C153,
DLGAP2, DNAJB14, DNAJC28, DOCK5, DUSP8, EFR3B, EIF3M, EMX1, ERC2-IT1, EXPH5, FAM76A, FCGR1A, FETUB, FLJ11292, FLJ13224, FN3K, FOXL1, FRYL, GAB1, GAD2, GCKR, GLP1R, GNAO1, GPLD1, GPR50,
GPR75, GRIN1, GRIN2B, GRIP1, GTPBP10, H2AC15, H4C6, HABP4, HCG9, HLA-DRA, HLCS, HRH3, HTR2C, HYDIN, IDS, IFNA10, IFT54, IKZF4, INPP4A, INPP5J, ITSN1, KCNC1, KCND3, KCNJ4, KCNK1,
KIAA0319, KIAA0753, KIF1A, KIF25-AS1, KLHL1, KLHL35, KLRC4, KPLCE, KRT19P2, KRT8, LAMB4, LCOR, LHCGR, LILRA1, LINC00474, LINC00652, LINC01558, LLPH, LOC100130741, LOC100131532, LOC100507164, LOC157562, LOC729164, LOC92249, LPAL2,
LY6G6E, MAD1L1, MAG, MAGEB3, MAML3, MAN1A2, MAPK11, MAPK8IP2, MAU2, MBD1, MBL1P, MCM3AP, MED31, MGAT3, MIP, MMP25, MMP27, MTMR10, MTNR1B, MYO15A, NBR2, NEK1, NEURL1, NFKBIL1, NHERF4,
NOL10, NPHS2, NPPA, NPY2R, NQO2, NR1H2, NRG1, OLAH, ONECUT2, OPRK1, OPRM1, OR2B2, OR2F1, OR7C1, OR7E19P, OSBPL7, PAFAH2, PAOX, PAPPA2, PAX8, PCDHA2, PCDHA5, PCDHGA9, PCLO, PHAF1,
PHF24, PHKG2, PIK3R3, PKNOX1, PLA2G12A, PLA2G2F, PLAAT2, PLEKHA6, POFUT2, POM121L9P, POU3F3, PPDPF, PPIAL4A, PRKCH, PRKN, PRO2012, PSG1, PSG11, PSG7, PVT1, RAB36, RAB40A, RAB6B, RECQL5, RFX1,
RGL2, RHOD, RLBP1, SCN2B, SEC14L1, SEMA3D, SGMS1, SHANK2, SHC3, SIK2, SIKE1, SLC12A4, SLC13A4, SLC15A1, SLC28A3, SLC49A3, SLC6A2, SLC6A7, SNRNP70, SPTBN5, SPTLC3, STAM2, STIMATE, SURF1, SYF2,
TAF6L, TANK, TAS2R7, TAS2R8, TAT, TBL1Y, TBX1, TBX10, TBX6, TECTA, TLL2, TMEM238L, TMPRSS15, TMPRSS5, TOR1A, TPMT, TRAV8-3, TRBV10-2, TREH, TRPC2, TSPAN2, TSPY1, TTLL1, TUB, TUBA8,
TUBB7P, TVP23B, ULBP1, URB1, USP7, VENTXP1, VPS13D, VTN, WNT8B, WRNIP1, ZBTB14, ZBTB22, ZBTB43, ZCWPW1, ZFX, ZNF211, ZNF287, ZNF550, ZNF576, ZNF639, ZNF695, ZNF749, ZNF771, ZNF79, ZPR1P1

Down-regulated or lower (300):
AARS1 ABCD4 ACAP2 ACOT9 ADAM19 ADH7 AK2 ALKBH1 ANAPC1 AQR ARHGEF11 ARIH2 ARMC8 ATAD5 ATF7IP ATG4B ATP6V1D ATXN2L AVPR2 BAP1 BICDL1 BIRC5 BRCA1 BRF1 BUB1
C11orf16 C14orf93 C1D CASR CCDC28B CCDC33 CCDC70 CCDC86 CCDC9 CCNF CCNK CCNT2 CD9 CDC14A CDC20 CDC25C CDC42EP2 CDCA8 CDK13 CEP97 CFAP70 CFTR CHRNE CNTRL COA1
COL19A1 COLQ COPE COPS7B CRTC1 CRYAA CRYBA1 CRYGB CS CSPP1 CSRP1 CSTF2 CYP7B1 DCAF4 DDIT4 DDX28 DNAAF8 DPF3 DPY19L1P1 DYRK1B ECH1 EGFL6 EPS15 ERAL1 ERICH1
ESPL1 ETV1 EXOSC2 FANCC FGF16 FGF17 FIRRM FKBP4 FLJ11710 FMO6P FOXM1 FOXRED2 FSHR FSTL4 GDF11 GEMIN2 GID8 GIMAP5 GIPR GP2 GPR25 GRIA4 GUCA1B H2AX H3-4
HDAC7 HDGF HERC3 HJURP HNF4A HOXD9 HSD17B3 HYAL2 ICOS ID2B IDH3B IL2 IL4 IPPK ITPA JPT2 KCNK7 KDM4D KIF1C KIF2A KIF2C KLHL25 KLK15 KPNA2 KRT9
LMO1 LOC254896 LOC80054 LRP5 LRRC42 LRRC75B LYZL6 MAML1 MAP3K6 MAST2 MED25 MINK1 MKRN7P MORC1 MRPS12 MRPS14 MTCH2 MTSS2 MUC8 NAA80 NACA NCAPH NCAPH2 NENF NLGN3
NME1 NOL12 NOL6 NOX3 NR2C1 NR2F6 NRF1 NRL NSFL1C NUDT7 NUP160 NUP85 OCLM ODF1 OGFOD3 OGG1 PAK2 PAK4 PAPOLA PCBD1 PCNA PCYT1B PDIA4 PDIA6 PEG10
PELP1 PEX3 PHC2 PHLDB1 PHTF2 PIGC PIGQ PKMYT1 PLAGL2 PLIN2 PLK4 PLXNA2 PNLIP POFUT1 POLA2 POLG POLQ POLR3K POU6F1 PPIL2 PRKAA2 PRPH2 PRPS1L1 PRSS23 PSMB1
PSPN PURG PYHIN1 QRICH1 RAD51 RAD54L RANBP1 RAPGEFL1 RARS2 RBBP9 RCE1 REST RFPL2 RIF1 RIN1 RIN3 RNASE1 RNF31 RPGRIP1 RPL12 RPL18 RPL24 RPL30 RPL35A RPL41
RPL7A RPN1 RPS10 RPS12 RPS18 RPS20 RPS27A RPS6 RREB1 RRP15 RRP8 RTL10 RYK S100A5 SAP130 SCN4A SETDB1 SGF29 SH3BP1 SH3GL1 SHPK SIRT4 SIVA1 SLC24A1 SLC39A2
SMAD9 SMARCD1 SMG6 SMYD5 SND1-IT1 SNED1 SNRNP35 SNRPA SNTB2 SPAG6 SPO11 SQSTM1 SSBP1 ST8SIA2 STAMBPL1 SYNJ2 TAF4 TAPT1 TASOR TCF12 TDRKH TEX264 TFAP4 TGOLN2 THOC5
TIMELESS TIMM10 TJP1 TMC7 TMCO1 TMED10 TMPRSS11D TNK2 TNNI3K TRAIP TTK TUBA1B TUT4 TYRO3 UBA52 UBQLN3 UBXN6 UCP3 USP49 WDR76 ZFP37 ZNF16 ZNF282 ZNF710 ZWINT
